CPC004 VCAP 24H-r(-)-2,10,11-trihydroxy-n-propyl-noraporphine-10.0
Homo sapiens, Enrichr library LINCS L1000 Chem Pert

Set type: genes differentially expressed after treatment with a drug or compound
Resource: https://clue.io/

Up-regulated or higher (9):
ASPN CARTPT EPHX2 GAPDH HSPH1 LAMB4 LOX OPRM1 PTPRC

Down-regulated or lower (13):
AAK1, ANKRA2, CCDC40, CDK10, CEP57, ECEL1, MAPKBP1, NFIB, POLR1HASP, ZNF839, ZNF84, ZP2, ZPBP
